AGAP5
Homo sapiens, CM4AI KOLF21J CRISPRi Gene Perturbation Atlas, Harmonizome

Up-regulated genes (233):
AACS, ABCD2, ACR, ACSM3, ACTMAP, ADAM29, ADCY4, ALK, ANGPTL8, ANKRD62, ANXA2, AOC1, ARHGAP20, ARID3A, ATG4C, BCAP29, BTNL3, C10orf67, C19orf38, C8orf74, CACNA1D, CAMK1G, CD68, CD96, CELF3,
CFB, CFC1, CGNL1, CHRFAM7A, CHRNB2, CHST5, CLCNKA, CLCNKB, CLDN14, CLDN34, CLEC19A, CMPK2, CNGB1, COL8A1, COL9A2, CPA3, CREG2, CRPPA, CSPG4, CSTA, CTSF, CTSS, CXCL14, CXCL16, CYP2C8,
DAND5, DCAF12L2, DDN, DEFB131B, DMBX1, DNAAF1, DNAH1, DNAH8, DNAJC5G, DOP1B, DTD2, DYNLT2B, EIF5B, EPHB3, ERAP2, F2RL2, FAM163A, FCER1G, FCN3, FGF16, FGF4, FGFBP1, FUT3, GALR3, GATM,
GJA5, GLIS1, GOLGA8R, GPR85, GPRC5A, GPX6, GREP1, H2BC12L, H4C11, HAPSTR1, HHATL, HIC1, HK3, HLA-DPA1, HTR4, HTR6, IDNK, IFITM10, IGFBP1, IGIP, IHO1, IL16, ISL1, ITGAL, IZUMO1,
KCNE4, KCNIP3, KCNJ10, KCNRG, KCNV1, KIAA1755, KLHL2, KRT86, LAMB4, LCP2, LOC124903233, LOC124906010, LPA, LRG1, LRRC19, LRRC3, LRRC73, LRRC74A, LRRTM2, LTA4H, LTC4S, LY6S, MAGEA2, MAPK11, MC1R,
MCC, MCCC1, MPEG1, MPL, MPPED2, MRC1, MRPS34, MTMR11, MUC6, MYF6, MYL10, NAPSA, NASP, NIBAN3, NIPAL2, NKD2, NLRP3, NOXO1, NPPA, NR1D1, NR4A3, NWD2, NXPE4, NXPH4, OCM2,
OR2B11, OR5V1, ORM2, OSTN, OTP, P2RY13, PADI3, PCDHGA3, PDF, PDSS1, PGPEP1L, PIGZ, PINX1, PITX3, PNOC, PNPLA1, POU3F2, PPP1R3A, PRDM12, PRM1, PRRT3, PRSS51, PRSS54, PTPN22, PTPN9,
QNG1, RCOR1, RFX6, RNF224, RSPH4A, SDS, SGCG, SH3TC2, SIGLEC15, SLC4A1, SLC6A4, SMIM38, SMIM41, SPAG6, SPATA22, SPATA31F1, SPDEF, SPDYE21, SPICE1, SPMIP11, SPNS2, SPTBN2, SRSF8, SV2B, TAS1R1,
TBXA2R, TCF20, TDO2, TEKT5, TGIF1, TMC8, TMEM151A, TMEM218, TMEM60, TMEM82, TMEM89, TNFRSF18, TRARG1, TRPM8, TRPV3, TUBA3D, TUBA4B, TUBB1, UBE2U, UNC13C, UNC45B, WDPCP, WDR89, WDR91, WNT8B,
ZACN, ZBTB3, ZIM2, ZNF285, ZNF594, ZNF750, ZNF831, ZNF843
